CP21R7_Hs 766T
Homo sapiens, Harmonizome dataset Tahoe Therapeutics Tahoe 100M Perturbation Atlas

CP21R7 perturbation in Hs 766T cell line (Tahoe Therapeutics)

Set type: drug perturbation
Association: gene-drug perturbation associations by differential expression of gene following drug perturbation
Measurement: gene expression by RNA-seq

Increased expression (100):
- CLU (clusterin)
- MEF2A (myocyte enhancer factor 2A)
- FN1 (fibronectin 1)
- NDRG1 (N-myc downstream regulated 1)
- STC1 (stanniocalcin 1)
- LDHA (lactate dehydrogenase A)
- GPRC5A (G protein-coupled receptor class C group 5 member A)
- KRT17 (keratin 17)
- GOLGA4 (golgin A4)
- ITGA2 (integrin subunit alpha 2)
- NAMPT (nicotinamide phosphoribosyltransferase)
- MYOF (myoferlin)
- ERC2 (ELKS/RAB6-interacting/CAST family member 2)
- EMP1 (epithelial membrane protein 1)
- ENO1 (enolase 1)
- CAV1 (caveolin 1)
- GAPDH (glyceraldehyde-3-phosphate dehydrogenase)
- LRRFIP1 (LRR binding FLII interacting protein 1)
- CUL4B (cullin 4B)
- YBX3 (Y-box binding protein 3)
- DHRS3 (dehydrogenase/reductase 3)
- TXNIP (thioredoxin interacting protein)
- TMSB4X (thymosin beta 4 X-linked)
- MT2A (metallothionein 2A)
- MBNL2 (muscleblind like splicing regulator 2)
- ARRDC3 (arrestin domain containing 3)
- CAMK2D (calcium/calmodulin dependent protein kinase II delta)
- SULF1 (sulfatase 1)
- PTPN13 (protein tyrosine phosphatase non-receptor type 13)
- NRG1 (neuregulin 1)
- MSN (moesin)
- ZNF292 (zinc finger protein 292)
- EZR (ezrin)
- CD44 (CD44 molecule (IN blood group))
- ANXA2 (annexin A2)
- H1-0 (H1.0 linker histone)
- RICTOR (RPTOR independent companion of MTOR complex 2)
- TGM2 (transglutaminase 2)
- ANKRD33B (ankyrin repeat domain 33B)
- KMT2E (lysine methyltransferase 2E (inactive))
- DSCAM (DS cell adhesion molecule)
- WASF2 (WASP family member 2)
- BHLHE40 (basic helix-loop-helix family member e40)
- SERINC3 (serine incorporator 3)
- ITGA6 (integrin subunit alpha 6)
- ETS1 (ETS proto-oncogene 1, transcription factor)
- LOC112694756 (uncharaterized LOC112694756)
- PDLIM1 (PDZ and LIM domain 1)
- HSD17B2 (hydroxysteroid 17-beta dehydrogenase 2)
- CSNK1E (casein kinase 1 epsilon)
- FLNB (filamin B)
- FOXP1 (forkhead box P1)
- RPS4X (ribosomal protein S4 X-linked)
- PGK1 (phosphoglycerate kinase 1)
- TAGLN2 (transgelin 2)
- RIN2 (Ras and Rab interactor 2)
- EIF4G2 (eukaryotic translation initiation factor 4 gamma 2)
- SLC6A6 (solute carrier family 6 member 6)
- SWAP70 (switching B cell complex subunit SWAP70)
- FOXO1 (forkhead box O1)
- CEMIP (cell migration inducing hyaluronidase 1)
- IFITM1 (interferon induced transmembrane protein 1)
- HLA-E (major histocompatibility complex, class I, E)
- PJA2 (praja ring finger ubiquitin ligase 2)
- IFI16 (interferon gamma inducible protein 16)
- S100A4 (S100 calcium binding protein A4)
- LIFR (LIF receptor subunit alpha)
- EGLN1 (egl-9 family hypoxia inducible factor 1)
- DOK5 (docking protein 5)
- DPYSL2 (dihydropyrimidinase like 2)
- NEK7 (NIMA related kinase 7)
- ITCH (itchy E3 ubiquitin protein ligase)
- TPM3 (tropomyosin 3)
- KLF7 (KLF transcription factor 7)
- SLC2A1 (solute carrier family 2 member 1)
- MCL1 (MCL1 apoptosis regulator, BCL2 family member)
- KIAA1217 (KIAA1217)
- AKAP9 (A-kinase anchoring protein 9)
- RPS6KA3 (ribosomal protein S6 kinase A3)
- LNPEP (leucyl and cystinyl aminopeptidase)
- FNBP1 (formin binding protein 1)
- NFATC2 (nuclear factor of activated T cells 2)
- ACTN4 (actinin alpha 4)
- EHF (ETS homologous factor)
- OPTN (optineurin)
- ERAP2 (endoplasmic reticulum aminopeptidase 2)
- KIAA0040 (KIAA0040)
- PPP2R5E (protein phosphatase 2 regulatory subunit B'epsilon)
- BCL10 (BCL10 immune signaling adaptor)
- NAB1 (NGFI-A binding protein 1)
- CSNK1A1 (casein kinase 1 alpha 1)
- GARS1 (glycyl-tRNA synthetase 1)
- KRT14 (keratin 14)
- ERO1A (endoplasmic reticulum oxidoreductase 1 alpha)
- NR3C1 (nuclear receptor subfamily 3 group C member 1)
- LAMP2 (lysosome associated membrane protein 2)
- OGA (O-GlcNAcase)
- EHBP1L1 (EH domain binding protein 1 like 1)
- RAD21 (RAD21 cohesin complex component)
- KTN1 (kinectin 1)

Decreased expression (100):
MTSS1, TIMP3, KCNMA1, INTS6, CD55, HERC4, TPT1, PTMA, SLC35F3, HMGA2, IL1RAPL1, NAV2, ANO1, ALCAM, MAP4K4, PDLIM5, HLA-B, BCAR3, EIF4G3, HDAC9, SULF2, PDE4D, CDK6, RPL37A, IFI6,
ZCCHC7, RPL11, RAD51B, RPS25, HIVEP3, TNS3, RPS8, SP100, ZC3H12C, NRIP1, RIGI, SIPA1L3, PSD3, PALM2AKAP2, ZMYND8, CDH11, RPL35A, DPYD, EGFR, GRB10, THSD4, PCDH9, AKAP12, MTAP, SQSTM1,
FUT8, FTL, RPL31, RPS3, OGDH, CTBP2, RPS12, GBE1, CNTNAP3, IMMP2L, ACTG1, RPS29, CDK13, ANKHD1, RPL9, IFI44, SMYD3, RPS24, MPRIP, RPLP1, CDC42BPA, COL4A5, RPS27, DDX60L, HNRNPH1,
RCOR1, TRA2A, MBOAT2, RPL34, RABGAP1L, DDAH1, NT5C2, ADAMTS6, S100A11, DENND1A, FBXW7, TBL1XR1, SPIRE1, PTK2, RPLP2, RPL36, RUNX1, CELSR1, RPL7A, NFKBIA, LAMC2, SSH2, USP53, GNB1, LRP1B
